CRCGN015_HEPG2_48H:G05
Homo sapiens, Harmonizome dataset Carcinogenome Chemical Perturbation Carcinogenicity Signatures

4,4'-thiobis(6-tert-butyl-m-cresol) 33.66 um perturbation at 48 h in HEPG2 (Carcinogenome)

Set type: small molecule perturbation
Association: gene-small molecule perturbation associations by differential expression of gene following small molecule perturbation
Measurement: gene expression by L1000 assay

Increased expression (1000):
GPR162 CNGA1 FKBPL ZNF35 NFKBIL1 HTR6 SEMA7A MSRA ICAM5 CCL7 VENTX CINP RTL8A CRYBA4 AIPL1 SATB1 GPR176 FGF5 GPR63 AANAT CELA2B PIK3R5 KLK15 FRMPD4 DNAJC17
ZNF215 REM1 CRYBB1 JHY DRD5 CLDN7 NHERF4 EMX1 OR10H3 NEK11 KRT83 ZNF415 INSL5 KCNA1 CCDC33 PIK3CA CACNG2 PRDM12 DNAH6 ARHGAP22 IQSEC2 FFAR3 ZBTB3 CCDC71 DOC2A
DPF1 NTSR1 NXPH4 NMBR TCP10L OR12D3 CHST4 GHRH FAM90A1 GPR132 ARMCX5-GPRASP2 FAM149A ATOH1 CAPN9 ENTREP2 ARMCX4 SLC22A2 A4GNT TRIM13 ANO2 PRDM9 SIGLEC9 TRHDE MMP27 DOC2B
CRX RASL10A FUT1 TP73 MMP23B PGM5 CABP1 PCDHGA11 TFDP2 BTBD8 EFNA2 MEAK7 TRIM11 GPRC5D DRC11 ZNG1A PLA2G2F GCNT4 HHLA1 IFNW1 MED22 GHSR PRKCE OTOR IL12RB1
KCNJ5 CDH9 ZKSCAN4 SLC15A3 THRB SURF2 CDKL3 ZNF239 CALHM2 NFKBIE PITX3 FABP6 MTMR10 RPS6KA6 KIAA1614 UPK1A SLC9A3 ADAMTS8 RPUSD2 AGPAT4 B3GALT1 BEST2 TYW2 TEF ARHGEF9
DSE KISS1 APOL5 TAS2R16 MOCS1 ABHD8 LIN37 ITGA8 JMJD4 RXFP3 CDC50B H2BC17 AJAP1 ZNF93 NCS1 LFNG DNAH2 TAS2R13 HOXC5 UGT2A1 COLEC10 TREH KIR2DS4 S100A5 DNAH3
TNFSF8 SPATA17 ETV7 AVPR2 EMILIN2 HESX1 INSRR GFRA4 SRI CACNB3 DNAI4 B3GALT5 HCN4 OR3A3 CRYBA2 CYP2A13 NPHP1 SSBP2 SPIN2A OPN1MW3 OR7A10 BRME1 CEBPD ZSCAN9 TAS2R3
NHERF2 HRH2 TACR2 IMPG1 PDE6B TLL2 KIR3DL1 DNAJB5 SLC30A4 PTPRN MED9 CCT8L2 HPCAL4 ST8SIA2 KCNA10 PFKM RPGRIP1L CD200R1 ADAM30 APOBR MYH4 GBX2 TAS2R1 KCNC4 NYX
ASIC2 AK5 SARM1 BMP10 FAABTP OR10J1 BZW2 KCNQ3 IL25 ZNHIT2 GHR CABP2 LBX1 NEUROG3 PLCH2 CCRL2 NDUFAF5 PRAMEF10 C5AR2 LDAF1 MOGAT3 PRSS16 TAB1 GUCY1B1 KIR2DS2
CCDC169-SOHLH2 TAAR5 TRPC6 SPEG PNLIPRP1 LDHB CAMK1D KRT3 CRYGB MYO16 OR2B2 ZNF354A SLC8A2 TRIM49D2 PAX4 PTPN6 DOK3 CA7 DNAJC28 IRF6 ETV2 CNPY3-GNMT TAC4 ZNF197 TREM2
IFT56 KIF24 STYK1 DGKB NECAB2 TRIM49B PRRG2 MAPK11 FSHR MOB3B DNAI1 BARX1 GRM7 ADAM11 AMPD1 KCNH1 SEPTIN5 KIF26B CAB39L GUCY2F UPK2 OPRD1 SLITRK2 TIMM50 ATP8B3
RSPH14 FOXH1 CACNA1C DNASE1L2 ST7L EFNB3 AKAP5 KCNJ1 PDE12 SLC2A4 ARL4D KCNB2 SACK1E CHRM2 TAS2R7 CLEC5A IAPP GNA15 LOC102725023 TAS2R4 ZNF350 GPR85 OR5I1 GRIN2B LMX1B
CLXN PITPNM3 RASAL1 RLN2 GNAT1 FGF3 SLFN12 DOT1L PROP1 PCDHB8 UGT1A8 GRM5 ZNF688 PDE1B ADRA2B BRSK2 KLK1 OR2J3 GLI2 NPVF INHBC SCN2A LPA ACVRL1 SIGLEC8
PSORS1C1 CHRM5 TIGD6 PEX7 AP4M1 KCNQ4 MRM1 PCDHA6 B3GALT2 ECHDC3 KIAA0408 DRD1 TERT MGAM2 ZNF155 FRMD1 CLDN14 PTGS1 SERPINI2 CNKSR2 HTR1E TBX2 ZNF613 DUSP21 GPR21
GJA9 CDH20 STOML1 GAS6 CMKLR1 KRT32 VSX1 AGTR2 OCM2 ASCL3 ACTL6B RAPGEF4 GIPR LRRC49 LARP6 PTK2B NPBWR2 SLC1A7 IMPG2 COLQ ONECUT1 CAMKV SYP ARPIN-AP3S2 PID1
TRNAU1AP MSI1 GPR50 ZNF132 DENND2D CIBAR1 GABRA4 ATRNL1 PCDHGA10 CASS4 GPRIN1 WNT6 OR2W1 ULBP1 PPIL6 CDH8 FEZF2 TRHR MYH15 IL1RAPL2 ALOXE3 NTNG2 GJB5 CHD6 CACNG3
GATA1 CYP26A1 EML1 H2AP EID1 TRPC4 CIAO3 TMEM8B DLGAP2 UBE2L6 RIMBP2 IFNAR1 EFR3B CFAP43 ANKRD37 TMPRSS6 HOXD12 ZNF154 H4C7 P2RX3 SEC14L5 SLC7A4 POU6F2 ALX3 ANKS1B
PRKG1 IFT54 GNG13 ARHGEF38 ZNF254 KRTAP2-3 OR3A1 TEX15 HEMK2 MASP1 TMEM40 CALCR MILR1 ZFP2 ASXL3 DRD2 HCRTR1 BFSP2 WRNIP1 INA CYSLTR2 CLBA1 TBX6 PDE4A KCND2
OR2H1 LOXL1 NCR1 ST3GAL5 TRPV5 DLGAP1 TRPC7 P2RY4 PPARD H2BC12 CSRNP3 USH2A IFNA5 VPS50 DRD3 TSNAXIP1 OR2H2 COL19A1 CENPQ H2BC3 TRAPPC6A FLNC CFAP69 PEX5L RTP4
JPH2 ELAVL4 PCDHGA1 SBDS B3GNT4 OR11A1 ZNF225 PHF13 ZNF701 KCNB1 DCC HAO2 SEC14L4 CACNA1F ADCYAP1 H2BC11 CD101 OR3A2 PGP OTUD7B BCO1 EGF RFPL1 MC5R TSPAN2
RBP3 RBPJL ATP2B3 GFM1 GNGT1 KCNE1 PAQR5 EXOC6B CAMK2A LINC02854 SH3TC2 B3GALT4 NALF1 STXBP5L SSTR4 SSTR3 ADCYAP1R1 CNPY4 SCN4A TUSC3 ANKRD6 ZNF507 STIMATE NTRK1 HDHD5
MSH4 MLNR POU3F4 ZNF345 FRMPD1 MYF5 SLC34A1 FGF23 SPRYD7 OR7E24 KLK5 PLEKHO2 SLC5A4 PSPN NFATC4 LDOC1 CSN1S1 CHRNA4 IL1B PLP2 ASIC4 RIMS1 PRMT8 SHISAL1 GRAMD1C
TULP1 FAM246A MPPED1 NCR3 PRAMEF13 BLNK HIC1 ARHGDIG TMEM223 CHAC1 TEX12 GRIN2A KCNJ4 PLEKHH3 TFPT CRYGA LRFN3 PLA2G2E GP5 SCN3B ANKRD34C TMEM242 RAD21L1 PTPRT CACNA1E
EXD3 CDH22 PIGQ OR1E1 NPY4R2 ZNF250 GRPR FGF22 GTPBP10 PTGIR MCHR1 MPIG6B GPR15 MLLT1 SORCS3 KRTAP5-3 SDK2 OVOL3 ZBTB7C DENND2A ARSJ RHBDL1 LYZL6 MUC3B LIN7B
OR7C1 SLC22A13 RARG SIRT4 MPP2 DNAAF8 PURG CSF1 RHBDF1 GPRIN2 TLN2 SARS1 RBM15B ZFP36 STEEP1 LINC02210-CRHR1 GPALPP1 GRIK4 RUSC2 FPR3 TAGLN3 ACR MAGIX TLX2 CCDC121
SCRN3 OR1D4 GLRA1 SSTR2 TEX13A NPFFR1 JPH3 HTR3B PNMA3 PBOV1 SCN8A PAPOLB PRSS50 TBX4 WNT7B SNX7 TACR3 HOXB1 ST8SIA5 BSN OR2F2 CHRNB4 AMN HSPA2 TREX2
TMEM143 ADRA1B MROH9 GUCY2D PCDHB1 THAP10 SLC28A1 CCDC102B GP9 MAP3K20 TLR1 EPN3 ARSF PMFBP1 SPATA7 IFT140 GNGT2 CALB2 CACNA1B OR1A2 PREX2 GUCA1B FAM131B RIMS3 ZNF221
KDM8 ADCY10 PDE6H LGALS13 ZNF214 CCDC177 GNAT2 TBL1Y IFNA8 ELOA2 GRIK3 ZNF671 BBS9 TUBA4B GAGE1 SLC25A30 TLR3 TMEM158 TMEM231 UNC13A TEC GPR173 AGAP2 CRHR2 RAB40A
ZNF780B GJA5 EPS8L1 CAPN1 CD22 GABRA5 KCNJ6 ACE CDY1 ADAMTS12 SLC27A6 TBXA2R RNF17 KCNG2 ABCA4 GPR75 TPH1 NRGN ADAM21 CPTP PRKAG2 TUT1 HSPB3 USP29 CDC42EP2
PGBD5 PCDHA9 CARD14 MAP2K1 TNFRSF17 SNCB MC2R IFNA1 CCDC134 DTX2 AP3M2 EDN1 MSR1 SPATA6L TNNT1 OR2F1 PRKCG ZNF180 TCEA2 PDCD1LG2 ZNF234 MAGEC3 SOSTDC1 FGF16 IL23A
ZNF287 FOXD3 OR2J2 MYO3A CDK5 FOLR3 PYHIN1 IL1RAPL1 ETV3 ZNF682 VGLL1 HAND2 ST6GALNAC5 ZNF253 DGKI PCDHA3 NXPH3 NR5A1 GJB4 NHLH1 WNT7A CDKL5 TTC22 EVC TMEM265
SCN2B MORC1 PTGDR2 ALK GSC2 LOC124903372 ARL4C PPP1R13B DIPK2B GPR68 XCR1 SPTB GJA3 OAZ2 PSG2 MYBL1 SLC5A2 GPR31 CYP11B2 DNAH9 HOXB8 RPL39L EIF3G FOXB1 IKZF3
MYO15A LGI2 GABRG3 PRKN TBC1D17 SPHK2 SPACA1 SIGLEC6 LOC128966586 ADAM8 FOXG1 PRH1-TAS2R14 DNAAF1 BTC FETUB ZFPM2 IQSEC3 SHANK1 GPR27 FAM135A SLC22A14 LEFTY1 CYP7B1 PNLIPRP2 PYGO1
HAO1 ADGRF1 CAMK2B IFNA16 ZNF85 SHC3 LCOR DRC3 EFNA5 GPR32 CEP15 S1PR5 FSD1 TTC23 RCBTB2 BCAT2 GRM2 GJA8 MC3R TAS2R9 OR1D2 PDYN LRRK1 TDRKH KLK14
PARD6A TBCEL RAD51B KLRC4 TRPC3 GABRA3 STARD8 SYN2 SPEF1 MAMLD1 ADRA1A PSENEN FSTL4 TNFSF18 LRRTM4 BNC1 ADCY2 HTR1A HYI TAF6L PAX1 CPLX3 IL36R NOX3 POU1F1
RHEX ZNF835 YIF1B TNFAIP8L2-SCNM1 ST14 ZNF585B CCIN SLC17A7 VN1R1 GNRHR NEU2 CPLANE2 MAPK7 PAX7 KCNG1 SLC18A3 NMUR1 GABRD TRPM2 MRLN IER5 CDK5R2 SLC39A8 CSDC2 IL1A
KCNK13 ADAP1 HSFX2 KRTAP9-9 OMP CUBN SLIT3 LRIT1 ADAMTS20 PTAFR GEMIN8 LHX3 NTN3 GABRQ BET1L LY6G6C RASA3 ZNF557 TEX30 AVPR1A PPIAL4H STMN3 CD300C OBP2B FBXL7
SPINT1 KHDC1L TRPC5 KIAA0319 DYNC2H1 OR1G1 ANGPTL3 CHRNA1 RAVER2 PKDREJ CDCP1 ZNF500 SLC6A5 RFX3 NRDE2 PCDHB6 ZNF816 ELL CD300A GK2 HOXD11 PF4V1 FMNL3 VWA7 RNF25
ADRB1 CA5B EHD2 INS BTG4 DRP2 TPSD1 CLDN8 HMX1 CISH DAO REC8 TAF13 SLC24A4 CYP2F1 SAMD14 FAM163A FOXL1 CCDC9 RAB3A INSL6 RGS10 DIRAS2 TNFRSF13B ZNF205
ZNF623 HECW1 IFT27 RFX1 AGBL3 CCDC144A ZNF674 PRLH ZNF81 TEK SYT13 RGS20 PTTG2 HABP2 HROB ERVMER34-1 PILRA ZNF749 ATG10 TSPAN12 PDZD7 EFHC2 SSTR1 KERA KIRREL1

Decreased expression (1000):
RPS4Y1, ANXA5, ALDH1A1, RHOB, ETFB, S100P, SLC5A6, APOA2, APOH, AHSG, APOB, RPS6KA3, SEC23A, EML4, NFIL3, AGMAT, ITIH2, AMBP, LYZ, ASPSCR1, GPC3, CHMP4B, OXA1L, HMGA2, YTHDF1,
SKIC2, ABCC2, APOA1, SSUH2, A2M, RNASE7, PYCR1, HPD, CHPT1, HLF, RBP4, CLTC, HACD2, JPT1, MGST2, MAP4K4, SERPINC1, STAMBP, ZDHHC6, COL9A3, PROS1, IPO4, MEX3C, IL17RB, CSE1L,
DDX5, RSAD1, FKBP3, TM9SF2, MBNL3, KHDC4, CNDP2, C5, GDF15, IGFBP1, ANKRD17, PRPSAP1, APOC3, PCBD1, PTCD3, LRPPRC, PPP2R3C, PIEZO2, ID2, SESN1, SERPIND1, IBTK, UBP1, YTHDC1, CASC3,
EHBP1, LYRM1, WDR12, HADHB, SEC31A, TBP, NCOA6, KDM3A, MCUR1, TRIP12, KIF1B, ODAM, DHRS2, PROM1, ARGLU1, RPN2, AKIRIN1, TARBP1, CASP7, IGF2, STOM, FASTKD5, PYGL, FTL, IGF2BP2,
FGG, VIL1, ORM1, ANP32B, FAM53C, STK25, SRP54, MTTP, TFB1M, CRYZ, TXLNA, XPO1, NCOA4, ATG9A, SLC16A6, C1GALT1, WDR43, NPIPB5, TAF11, SLC25A2, ANKRD10, GMDS, F5, IGF2R, CPB2,
PEBP1, SULT1A2, BZW1, ADI1, ABCB6, KIF5B, PLIN2, ABCE1, YME1L1, CSK, AKT1, ORM2, TRAM2, SRSF2, COMMD3-BMI1, SLC7A6, PRKAR1A, SLC25A13, PHKB, SS18L1, ARFGEF2, NHERF1, HDAC1, RBM6, ZBTB11,
ASXL1, CEBPA, ZMYND11, RNF220, PLK1, APOC1, NCK2, ANAPC1, CHKA, A1CF, RNF114, PRCP, MARCHF7, ABCF3, LUC7L3, MRPL19, NNT, YWHAB, SLC39A6, TRPC4AP, SERPINA3, SLC19A2, YIF1A, DCXR, FOXRED2,
DUS1L, MTPAP, VAT1, HERPUD1, MAGED1, PPM1D, ASGR1, SNX5, ZNF556, DUSP9, OSBPL9, SSR1, HSPD1, CDK4, NR0B2, FRS2, GALE, RELN, USP8, GOLPH3, HSPA5, NPR2, PEG3, FBXO7, SH3BP4,
P4HB, GOLGA8A, TENT5A, GAA, CCNA2, ARL5A, CTSH, KIAA0232, ENOPH1, RAB4A, PSMG1, SPHK1, MTUS1, ZNF189, ESF1, SPOP, B4GAT1, YRDC, PFAS, APOE, HEATR1, TMEM135, PLOD1, YTHDF2, SLC35H1,
HNRNPDL, SERINC1, CCT3, SOBP, CFI, NEMF, BLVRA, IST1, PIGG, UQCC1, ACSF2, LANCL1, NIPSNAP1, PCMTD2, RETSAT, STX16, PLAC8, FGA, ASGR2, BIRC2, DENND5A, HNRNPA2B1, IMPA1, SERPINA7, TLE1,
RPRD2, FGB, ACSS3, NDRG3, CRLF1, MBIP, ZNF518A, IQGAP2, SPATA20, GPATCH8, TBC1D4, PHF10, GMPPA, HADHA, PARP4, PUM2, FABP1, RNASE4, B2M, REV3L, COCH, MEMO1, MICU2, CYP1A1, TPX2,
CLPX, ACIN1, XPOT, SARAF, CNRIP1, LYSET, GIGYF2, SEMA3B, POLA1, P3H1, SUPT16H, FNBP4, QDPR, CNPY2, CMPK1, UQCR10, MRPL12, TBCB, ACY1, SUCO, LBR, MAPK1IP1L, TAF1D, TOR1AIP2, UBE4A,
CD320, RBM14-RBM4, SLC22A3, DLK1, IARS2, NPC1L1, NOLC1, SIAH2, KAT7, CTSA, GOLGA6L9, LOC128125822, ZMPSTE24, IDE, HSPE1, APOM, ACTG1, PRDX1, RPL36AL, ARFGAP1, SERPINF1, SLC17A9, GCSH, NCOA3, WASHC4,
DNAJC10, TIMM13, HNRNPR, SEC23IP, ASCC3, SNF8, CAPN7, CCDC6, ISCA1, USP1, SREK1, UGDH, PRKCZ, MMP24-AS1-EDEM2, SIGMAR1, CPPED1, ANP32E, FABP5, ASAP1, STAU1, VDAC1, KPNA2, SPTLC1, GRSF1, DGKD,
RPP38, KRT10, FBF1, RBM28, UFM1, ASXL2, CRY1, UBB, BST2, RALGAPB, ALDH18A1, TGFBR2, GSTA4, PPP1R8, IMMT, TGFBR3, WAPL, PGC, PECR, PNN, IARS1, CPVL, SERBP1, ERLIN1, PREB,
POLR2B, C4BPB, FOXK2, VPS54, UBA2, SLC27A2, PPP2CA, KPNA3, NELFCD, TIA1, THUMPD1, ANKRD40, SIRT7, KIF14, LPGAT1, PIK3C2A, RPS6KB1, GNPAT, CNNM3, CD164, ETNK1, CEP43, TTC28, CHSY1, SMG8,
RBM39, RBM15, SEC24A, LGR4, SERINC5, SLC39A4, AUH, ACBD3, ATMIN, ATP5MC1, TBX3, GGNBP2, PTGDS, ACSL3, MAK16, MRPS7, RABGGTB, F7, BCLAF1, HEXIM1, TXNDC5, AKAP8, CIDEB, COX15, RPS27L,
SDR39U1, SACS, SLC41A3, EIF1AY, MED17, HSD17B11, PIPOX, SFPQ, JADE1, SOAT2, ASAH1, EPB41L2, RBBP6, SAA4, SF3A1, PIGF, SCAF8, ATP1B1, COASY, TMEM123, ARHGAP12, MED23, BAZ1A, SAC3D1, HNRNPD,
PRPF39, G3BP2, UNKL, HSP90AA1, CS, NPLOC4, RFK, PRMT5, PHB1, TMEM131, NUBPL, LAMB1, THOC2, CDPF1, IPO7, NCBP3, WDR11, PHYH, PLAGL2, ARL6IP1, GPX3, HHEX, ATP1A4, ZC3H7A, RAB5IF,
HSD17B12, GLT8D1, HLA-A, PLEKHB1, MCM10, TUBD1, DYNC1H1, SMC5, VDAC2, ATAD2B, GCNT3, SEPTIN2, EAPP, LOC128031832, INPP5F, NCSTN, ALG8, TERF2IP, MPHOSPH10, DDB2, YAP1, CXADR, HNRNPK, CAPZB, SEH1L,
NEK9, SLC2A8, TRIM26, YTHDF3, LRRC59, SPTBN1, SCML1, COX5A, ABAT, STAM, NSMCE4A, MAPK6, TOP2A, CPNE1, QPRT, SRSF3, SLC35D2, UCKL1, ACOX1, LRBA, SECISBP2, SECISBP2L, SLC39A14, AIMP1, ELOVL2,
AGFG1, GCFC2, CTNNAL1, SUB1, ABCG5, PON2, WAC, SCAND1, NAE1, PDZK1, EIF5B, PCYT2, ACSL1, ABCD3, AFG3L2, RANBP9, GIPC2, ABCA5, UQCRC2, FKBP10, TJP2, UBIAD1, SETD5, TGFBI, RPS15A,
LAMP2, FER, WDR6, LGR5, RNF144A, GALNT1, MARF1, ATP5F1A, UTP18, BLMH, DDX3Y, TMEM87A, NFS1, JMJD1C, NEDD8, TM9SF1, KDM5D, MPZL1, TOB2, RANBP2, SMAD2, SLC47A1, DKK1, SIRAL2, TSR1,
ATP6V0E2, IKZF5, LARS1, PLCG1, VCP, SRRM1, BEX2, GID8, SEC16A, ATP6V1G1, SNX6, OGFOD1, TMX1, DHCR7, MARCKSL1, BICD2, CLOCK, ATP1B3, SLC35B1, FAM169A, SF3B1, TCIM, PPIG, CAPRIN1, MTMR4,
TRIM28, LAMC1, PRPF3, PABPN1, BTAF1, UGGT1, GCH1, MTR, SNRPD3, TNFRSF10B, VMP1, CCT6A, NFE2L2, RBM25, SKIC3, MCM3, UTP20, IL32, MSX1, NELFA, FBXO2, MXRA8, TSPYL4, EIF4A3, RPS6KA1,
CD99, ITCH, INPP5A, MRPS30, LCAT, TCERG1, ZBTB35, TM9SF3, TOR1AIP1, ISCU, SOX9, POLR3E, FGL1, DHRS11, ARPP19, PUM1, PNPO, DDX46, NLRP4, KIF20A, NACC2, LGALS3BP, TSPYL1, MATN3, MMD,
MRPL23, ZMAT3, CCT7, HSPA9, CCN2, KMT5B, PAAF1, NPC1, SUV39H1, DDX1, BECN1, ATP5PD, PSMD1, RPS27, HMGCS1, PPP2R2A, IDI1, ITPRID2, NDUFA10, CST3, AAR2, APLP2, NUP43, GUF1, SHOC2,
SUZ12, OS9, PSPC1, DCPH1, ZDHHC24, WDR33, CDK6, MRPL46, HDLBP, DHTKD1, GOLGA4, HNRNPH2, ARID3A, GOLGA8N, NUP210, UXS1, GCNT1, CMC2, U2SURP, STAT3, NEDD9, PHGDH, GPBP1L1, TSPAN3, RPS26,
CKAP5, AHCYL1, FAM8A1, MTDH, FXN, ACOT2, JAK1, SPG11, SELL, MTO1, XPO6, LARP4, SNX24, POLG2, TRIM37, BPTF, PRP4K, DNAJC9, TM4SF1, ATP6AP2, EXOSC8, FLT3, MED13, PRPF8, ADNP2,
SLC43A1, ASF1A, NME4, GK, SMCO4, DAZAP1, POGLUT1, LRP5, NDUFS1, TTC31, GAS2, USP7, PSMA3, CH25H, TOP2B, ATIC, CEP85, ZBTB24, C4A, ASDURF, CPNE2, ZBTB20, HSP90B1, GALNT2, ITIH3,
PDHA1, PM20D1, MAP3K4, TMUB2, SMIM10L1, PTDSS1, UBE4B, PSME2, PUS7, HEATR3, ARID4B, ST13, MUL1, LRPAP1, DHX29, HNRNPF, XYLT2, ZNF587, NAA35, UBA1, NRIP1, SMCHD1, BRD7, MTIF2, TAGLN,
TUBG1, CPSF6, SCRIB, LRRFIP1, DNAJB2, DONSON, NARS1, UBXN8, ZCCHC8, DSN1, POTEF, SPAG9, EIF4E, EEIG1, MED24, RPS13, TGOLN2, TMEM184C, CHD1L, EIF4B, HNRNPA3, CENPX, TESC, GFPT1, TF,
PPP6C, PEX13, PPM1G, CSGALNACT1, PPM1H, MRGBP, NAP1L4, NAGPA, APMAP, DUSP3, GPS1, ASH2L, CNOT7, LDHD, ANG, MSMO1, HSD17B7, APPL2, NUP160, MXRA7, NT5C2, RBM10, CORO1C, AXIN1, CSP2,
SPTAN1, RPS27A, SRMS, NIP7, GLDC, SORD, CDKN1B, IDH1, SULT2A1, PRMT3, TMEM267, MYO5C, VPS4B, PEG10, ABHD3, COPB1, IGSF1, FAM193A, TACC3, COMMD3, MPV17, PPID, CABIN1, KANSL1, EIF3B,
PARN, TRIAP1, NT5C, LIN7C, TFPI, COQ10B, PSMB5, DNMT3B, ATP7B, ZNF24, UCK2, MTCH2, STMN1, GGH, GDI2, SH3D19, RBFA, DPM1, ZNF106, CLPB, HNMT, PCYOX1, KLHL21, SEMA4D, NECAB3,
DMAC2L, MDN1, G3BP1, TMEM185B, TIMM10B, SCML2, SEPHS2, MAN1A1, ANKFY1, EIF5, CDC123, SLC38A10, UPF2, MRFAP1L1, PAICS, SCD, EP300, TM4SF5, ABLIM1, ATAD2, SPTSSA, SOAT1, E2F6, ARMCX3, SFI1,
SLF2, BNIP2, ECI2, PAXBP1, PTGES3, SLIRP, DGAT1, MAGED4B, HKDC1, VCPKMT, SCRN1, STK26, NFKBIA, GRID1, AGR2, PLEKHB2, UQCRH, TM2D3, RNF38, C2CD5, IL2RG, IL6ST, PCK2, RTRAF, SLC25A46,
TBC1D8, PMP2, ANAPC5, ZNF593, SCCPDH, TOB1, PDSS1, CTR9, PDE3B, PHACTR2, NDE1, COIL, PJA2, CLK4, HNRNPU, USP6, TSPAN14, RPS29, KDM2A, EBNA1BP2, TOP1, PCBP4, VTN, HMG20A, HPS5,
RDH11, MPC1, OTUD3, HELZ, SLC22A5, VPS35, ITGAL, PHF2, ATP13A1, IL22RA1, ADNP, NOL8, PSME1, SRSF10, ORC6, ERBB3, ANXA7, CNIH1, PITRM1, MDC1, DDX18, AGTPBP1, CYP27A1, LAIR2, SEC13,
AP1AR, RDX, ZFR, KYNU, GSAP, CTSB, TIGAR, SCFD1, RPL39, HMOX1, RPL27A, DDX42, ZNF672, RBBP4, LAPTM4B, CCL20, SHCBP1, NARS2, KIN, LAMA5, HACD1, FCHSD2, SP3, PIR, MRPL42
